Set: Docetaxel (Trihydrate)_SHP-77
Species: Homo sapiens
Database: Harmonizome dataset Tahoe Therapeutics Tahoe 100M Perturbation Atlas
Description: Docetaxel (Trihydrate) perturbation in SHP-77 cell line (Tahoe Therapeutics)
Set type: drug perturbation
Association: gene-drug perturbation associations by differential expression of gene following drug perturbation
Measurement: gene expression by RNA-seq

Increased expression (100):
- PTMA (prothymosin alpha)
- TOP2A (DNA topoisomerase II alpha)
- HSP90AB1 (heat shock protein 90 alpha family class B member 1)
- RPS3 (ribosomal protein S3)
- RPS6 (ribosomal protein S6)
- MKI67 (marker of proliferation Ki-67)
- RPL37A (ribosomal protein L37a)
- HSP90AA1 (heat shock protein 90 alpha family class A member 1)
- RPS27A (ribosomal protein S27a)
- CENPF (centromere protein F)
- CALM2 (calmodulin 2)
- RPL26 (ribosomal protein L26)
- SET (SET nuclear proto-oncogene)
- DNAJC5 (DnaJ heat shock protein family (Hsp40) member C5)
- HNRNPA2B1 (heterogeneous nuclear ribonucleoprotein A2/B1)
- HNRNPU (heterogeneous nuclear ribonucleoprotein U)
- SMC1A (structural maintenance of chromosomes 1A)
- TMSB4X (thymosin beta 4 X-linked)
- RPS8 (ribosomal protein S8)
- NAP1L1 (nucleosome assembly protein 1 like 1)
- NPM1 (nucleophosmin 1)
- RPS12 (ribosomal protein S12)
- HSP90B1 (heat shock protein 90 beta family member 1)
- RPL38 (ribosomal protein L38)
- RPL23 (ribosomal protein L23)
- SRRM2 (serine/arginine repetitive matrix 2)
- CALR (calreticulin)
- RPS25 (ribosomal protein S25)
- ARL6IP1 (ARL6 interacting reticulophagy regulator 1)
- NIPSNAP2 (nipsnap homolog 2)
- RPL37 (ribosomal protein L37)
- TPT1 (tumor protein, translationally-controlled 1)
- EIF5B (eukaryotic translation initiation factor 5B)
- RPL5 (ribosomal protein L5)
- HMGB3 (high mobility group box 3)
- EIF3A (eukaryotic translation initiation factor 3 subunit A)
- PEG10 (paternally expressed 10)
- CBX3 (chromobox 3)
- TUBA1B (tubulin alpha 1b)
- CALCA (calcitonin related polypeptide alpha)
- RPL11 (ribosomal protein L11)
- SCG3 (secretogranin III)
- NUCKS1 (nuclear casein kinase and cyclin dependent kinase substrate 1)
- TPM3 (tropomyosin 3)
- KPNB1 (karyopherin subunit beta 1)
- KTN1 (kinectin 1)
- SINHCAF (SIN3-HDAC complex associated factor)
- RAD21 (RAD21 cohesin complex component)
- HDGF (heparin binding growth factor)
- RPLP2 (ribosomal protein lateral stalk subunit P2)
- HSPA5 (heat shock protein family A (Hsp70) member 5)
- RPL8 (ribosomal protein L8)
- RPL12 (ribosomal protein L12)
- RPS21 (ribosomal protein S21)
- SF3B2 (splicing factor 3b subunit 2)
- RPLP0 (ribosomal protein lateral stalk subunit P0)
- RPS17 (ribosomal protein S17)
- MATR3 (matrin 3)
- DNMT1 (DNA methyltransferase 1)
- ASPM (assembly factor for spindle microtubules)
- CKAP5 (cytoskeleton associated protein 5)
- KIF1A (kinesin family member 1A)
- KIF5B (kinesin family member 5B)
- RPL7A (ribosomal protein L7a)
- PSMA7 (proteasome 20S subunit alpha 7)
- TAF1D (TATA-box binding protein associated factor, RNA polymerase I subunit D)
- PABPC1 (poly(A) binding protein cytoplasmic 1)
- PRRC2C (proline rich coiled-coil 2C)
- RPL32 (ribosomal protein L32)
- S100A9 (S100 calcium binding protein A9)
- ATP5F1E (ATP synthase F1 subunit epsilon)
- RPS27 (ribosomal protein S27)
- MIS18BP1 (MIS18 binding protein 1)
- FUS (FUS DNA/RNA binding protein)
- COX6C (cytochrome c oxidase subunit 6C)
- BRIX1 (biogenesis of ribosomes BRX1)
- RPL19 (ribosomal protein L19)
- HMGB2 (high mobility group box 2)
- EIF1 (eukaryotic translation initiation factor 1)
- UQCRB (ubiquinol-cytochrome c reductase binding protein)
- HNRNPR (heterogeneous nuclear ribonucleoprotein R)
- RPL36A (ribosomal protein L36a)
- TSR1 (TSR1 ribosome maturation factor)
- SYNE2 (spectrin repeat containing nuclear envelope protein 2)
- GOLGA4 (golgin A4)
- EIF4A1 (eukaryotic translation initiation factor 4A1)
- ANP32B (acidic nuclear phosphoprotein 32 family member B)
- CENPE (centromere protein E)
- PBK (PDZ binding kinase)
- RPL31 (ribosomal protein L31)
- NUSAP1 (nucleolar and spindle associated protein 1)
- RBM25 (RNA binding motif protein 25)
- RSL1D1 (ribosomal L1 domain containing 1)
- TXNRD1 (thioredoxin reductase 1)
- KIF4A (kinesin family member 4A)
- ATAD2 (ATPase family AAA domain containing 2)
- RACK1 (receptor for activated C kinase 1)
- XPO1 (exportin 1)
- STMN1 (stathmin 1)
- RPL30 (ribosomal protein L30)

Decreased expression (100):
NRG1, PDE10A, GPC6, ADARB2, SGIP1, NALF1, SNAP25, NCKAP5, MCL1, RORA, NDRG1, GBE1, SMYD3, STC1, ESRRG, MDGA2, EGR1, MT2A, EFNA5, PITPNC1, RIMS2, SNTG1, TSHZ2, PDE4D, MCTP1,
GRIK1, KIF26B, MYCBP2, CNTNAP2, NR3C1, PTCHD4, FNDC3A, STXBP5, PCSK1, CNKSR3, LSAMP, KCNMB3, SMOC1, DOCK5, AUTS2, NBEA, KLHL29, EXT1, SLC7A2, CAMK1D, ZBTB20, NKAIN2, FGF14, VGF, TOX,
EPHA6, TENM1, ZSWIM6, BACE2, HIVEP2, INHBA, NAV2, LINGO2, TANC2, ERRFI1, ST18, CADM1, TUSC3, GMDS, SYT1, GRB10, P4HB, PLCB1, NELL1, SDK1, DNAJC3, RALGAPA2, KCNJ6, KCND2, POU6F2,
NAV1, CACNA2D1, SIK2, POTEF, GPC5, PLOD2, DOCK4, MACROD2, DENND4A, PBX3, ANKRD36C, EYA2, ASIC2, ARFGEF3, MBNL2, RPH3AL, DIP2C, APP, LIMCH1, COL22A1, ZNF407, RAP2A, ZFHX3, NLGN1, IRS2
